Lenalidomide (hemihydrate)_J82
Homo sapiens, Harmonizome dataset Tahoe Therapeutics Tahoe 100M Perturbation Atlas

Lenalidomide (hemihydrate) perturbation in J82 cell line (Tahoe Therapeutics)

Set type: drug perturbation
Association: gene-drug perturbation associations by differential expression of gene following drug perturbation
Measurement: gene expression by RNA-seq

Increased expression (100):
PLOD2 CD44 HSP90AA1 ERBIN DCBLD2 ANXA2 LDHA GAPDH SMURF2 NEDD4L EXT1 VIM BZW1 HSPD1 PABPC1 VEGFC TLE4 INTS6 PALM2AKAP2 MARCKS DEK AHNAK PLSCR1 SET IMMP2L
ACTG1 F3 RND3 SMC4 NAP1L1 PTPN14 BPTF PDLIM5 PCBP2 MBNL1 PRKDC N4BP2L2 VDAC1 ZNF432 ENO1 PGK1 NRIP1 PKM JMJD1C ZNF841 PHLDB2 ZSWIM6 RTN3 PDIA3 SLIT2
IFI16 RUNX1 SRGAP1 CLIC4 KTN1 SYNE2 BCAR3 PUM1 VCL KLF12 SP100 RNF213 SIPA1L1 CCND1 EIF4G3 ACAP2 ZNF638 PDE4D ELL2 ZFP36L1 VGLL3 SERPINE1 SH3RF1 OXSR1 PRRC2C
LMAN1 TMBIM6 SLC38A2 PCLO SIPA1L3 NAV1 CASK RANBP17 WAC PARP14 CAVIN1 TACC1 PTPRK SPIDR SMYD3 RIMS2 SEMA3C PTPRG TBC1D5 VPS13B HEG1 IGF2BP2 ITGA3 RTN4 NAV2

Decreased expression (100):
- ABI3BP (ABI family member 3 binding protein)
- FN1 (fibronectin 1)
- COL5A1 (collagen type V alpha 1 chain)
- PHACTR1 (phosphatase and actin regulator 1)
- GLIS3 (GLIS family zinc finger 3)
- HSPA5 (heat shock protein family A (Hsp70) member 5)
- NALF1 (NALCN channel auxiliary factor 1)
- SLC12A8 (solute carrier family 12 member 8)
- POTEF (POTE ankyrin domain family member F)
- ADARB1 (adenosine deaminase RNA specific B1)
- MYH9 (myosin heavy chain 9)
- ZNF804A (zinc finger protein 804A)
- PLCB4 (phospholipase C beta 4)
- SEMA5A (semaphorin 5A)
- CCBE1 (collagen and calcium binding EGF domains 1)
- SBF2 (SET binding factor 2)
- FLNA (filamin A)
- CALR (calreticulin)
- FTL (ferritin light chain)
- VMP1 (vacuole membrane protein 1)
- TMSB10 (thymosin beta 10)
- UGCG (UDP-glucose ceramide glucosyltransferase)
- SUCO (SUN domain containing ossification factor)
- ARFGEF2 (ARF guanine nucleotide exchange factor 2)
- PTMA (prothymosin alpha)
- VEGFA (vascular endothelial growth factor A)
- TNS3 (tensin 3)
- MKI67 (marker of proliferation Ki-67)
- NDRG1 (N-myc downstream regulated 1)
- SULF1 (sulfatase 1)
- NCOR2 (nuclear receptor corepressor 2)
- ARF4 (ARF GTPase 4)
- UBQLN1 (ubiquilin 1)
- POSTN (periostin)
- DLG1 (discs large MAGUK scaffold protein 1)
- ATP13A3 (ATPase 13A3)
- H1-4 (H1.4 linker histone, cluster member)
- HNRNPA2B1 (heterogeneous nuclear ribonucleoprotein A2/B1)
- NRXN3 (neurexin 3)
- MAPRE1 (microtubule associated protein RP/EB family member 1)
- RPS6KC1 (ribosomal protein S6 kinase C1)
- CKAP5 (cytoskeleton associated protein 5)
- TRIO (trio Rho guanine nucleotide exchange factor)
- CALM2 (calmodulin 2)
- DENND1A (DENN domain containing 1A)
- GOLGA3 (golgin A3)
- TRPC4 (transient receptor potential cation channel subfamily C member 4)
- SAMD12 (sterile alpha motif domain containing 12)
- TGFB2 (transforming growth factor beta 2)
- ZFAND3 (zinc finger AN1-type containing 3)
- CLTC (clathrin heavy chain)
- DDAH1 (dimethylarginine dimethylaminohydrolase 1)
- BRD4 (bromodomain containing 4)
- TOX (thymocyte selection associated high mobility group box)
- COL5A2 (collagen type V alpha 2 chain)
- IGFBP5 (insulin like growth factor binding protein 5)
- TMEM178B (transmembrane protein 178B)
- PDE1C (phosphodiesterase 1C)
- AFF1 (ALF transcription elongation factor 1)
- ASXL1 (ASXL transcriptional regulator 1)
- HMGN2 (high mobility group nucleosomal binding domain 2)
- NECTIN3 (nectin cell adhesion molecule 3)
- NASP (nuclear autoantigenic sperm protein)
- ZNF292 (zinc finger protein 292)
- PTPRF (protein tyrosine phosphatase receptor type F)
- HNRNPK (heterogeneous nuclear ribonucleoprotein K)
- GNAI3 (G protein subunit alpha i3)
- KLC1 (kinesin light chain 1)
- LCORL (ligand dependent nuclear receptor corepressor like)
- TENT4A (terminal nucleotidyltransferase 4A)
- CTSD (cathepsin D)
- SLCO4A1 (solute carrier organic anion transporter family member 4A1)
- FAR1 (fatty acyl-CoA reductase 1)
- SPAG9 (sperm associated antigen 9)
- CAST (calpastatin)
- RLIM (ring finger protein, LIM domain interacting)
- CENPF (centromere protein F)
- PFKP (phosphofructokinase, platelet)
- PLEC (plectin)
- CNBP (CCHC-type zinc finger nucleic acid binding protein)
- ANLN (anillin, actin binding protein)
- GOLT1B (golgi transport 1B)
- HNRNPDL (heterogeneous nuclear ribonucleoprotein D like)
- DPM1 (dolichyl-phosphate mannosyltransferase subunit 1, catalytic)
- SRSF4 (serine and arginine rich splicing factor 4)
- ADAMTS6 (ADAM metallopeptidase with thrombospondin type 1 motif 6)
- MT1X (metallothionein 1X)
- SEC22B (SEC22 homolog B, vesicle trafficking protein)
- NUMA1 (nuclear mitotic apparatus protein 1)
- TNIP1 (TNFAIP3 interacting protein 1)
- RBMS3 (RNA binding motif single stranded interacting protein 3)
- GPR107 (G protein-coupled receptor 107)
- CCDC14 (coiled-coil domain containing 14)
- LYPD6B (LY6/PLAUR domain containing 6B)
- KIAA1958 (KIAA1958)
- CSDE1 (cold shock domain containing E1)
- WDR37 (WD repeat domain 37)
- ATXN2 (ataxin 2)
- NUP214 (nucleoporin 214)
- AGAP1 (ArfGAP with GTPase domain, ankyrin repeat and PH domain 1)
